Organism: Homo sapiens
Source: Harmonizome dataset LINCS L1000 CMAP Chemical Perturbation Consensus Signatures
Set type: small molecule perturbation
Association: gene-small molecule associations by differential expression of gene following small molecule perturbation
Measurement: gene expression by L1000 assay

Increased expression (276):
RBFOX2, PMCHL1, KCNH1, EXT1, ARNT2, HSP90B2P, KPNA6, TRMT5, RAC1, KRTAP4-7, POU2F3, COX8A, BDNF, CYP3A43, USP10, TAS2R3, ERLIN1, RGS4, LASP1, CKAP4, TMEM39B, GAL, HDGF, PRR14L, STK25,
PEF1, LINC00588, RIC3, NUCLEOLIN, KLF11, RAB1B, TRPA1, MAP3K11, ARHGAP25, NECAP2, ITGB5, DSP, PHOX2A, LARP4, LBH, IFNA4, DLG2, HRH4, TBL3, SEMG1, PRMT8, RPS6KA6, CSN3, NPTX1, FGF2,
GSE1, MAP3K7CL, H2BC17, NMU, GDI2, ADD2, AZU1, HMGN2, EDC4, CEACAM6, CYP39A1, ZNF214, LCOR, CISD1, SMAD5-AS1, DLK2, COLEC10, CYP3A7, DCAF8, SLCO1B3, QSOX1, IL11, COL1A2, NAT10, APP,
HNRNPA3P1, SERPINE2, COL6A3, ENAH, SEMA3E, SRD5A1, MPL, JARID2, ZFY, FGFR4, ZBTB6, COL19A1, ZNF263, KRT31, COL1A1, SRRM1, GOT2, CASC3, BUB3, GNAT3, PDE2A, ACKR5, LDLRAP1, TRA2B, NSUN7,
KIF4A, CYLC1, LRRC31, ACTC1, GABRA4, NEU3, PICALM, ATG4B, ASB1, FHOD1, ZNF674, CFAP68, SEMG2, ZNF532, KIRREL1, CSF3R, SAGE1, MTMR8, SPP2, SMPDL3B, GYPA, GPX5, IFNA5, IGFBP1, ITGA8,
TAT, U2AF2, MTRF1L, ELOA, TBX3, SPG7, SLC22A3, NRAP, CCL16, PPM1E, PGRMC2, AIRIM, TAS2R8, HCN4, VAMP3, CYP2C19, CHMP3, NUMA1, AMELX, ZNF80, KRTAP1-3, TFAP2A, FZD7, IMMT, ALDH9A1,
TRMT112, VEGFC, ENG, LRRC14, SLC16A2, RNASE2, ZMYM4, PKD1, F2RL3, ZNF638, ZNF492, DPM3, MAGEC3, STAB2, CETP, AZF1, ADH6, TWNK, AMMECR1, PRG3, DPEP2, PHKA1, FOXM1, THAP4, TRIM3,
SART1, CBX5, GRM7, IFNA16, OR2B6, PRPF3, TMBIM6, NFE2L3, TUBG2, EHBP1L1, STK32B, PRCC, FXYD5, DIAPH3, CD5L, IL3, DPF2, ADAM7, ECM1, DDX1, PPP6R3, STAG3L4, SLITRK3, HOXA2, GTPBP1,
AHDC1, ARIH2, RUNX2, NLGN4Y, MMP3, RARS2, AZGP1P1, NRXN3, SLC2A2, PTPRF, AGRP, USH2A, SH2B3, ZNF280B, S100A8, FAM20B, ZKSCAN8, ITIH3, OTUB1, TXLNA, TNP2, UPF1, SRF, NUP153, ZNF41,
COL6A2, GYS2, KCNH2, CAMK1G, PTPRK, MBD4, PDE12, SEMA3A, KLF8, POLDIP3, NPC1L1, PAQR5, GCM2, TRIM44, ATG10, ZNF471, IL17A, ATP13A3, IGSF6, BTF3P11, IFNA1, UBE2L3, PKD2L2, CCNI, PLAAT1,
MMP27, ZFP69B, UTP18, SCUBE3, SCGB2A2, ANKH, MINK1, AFAP1, PPME1, PPM1F, PRR16, PSG9, PIK3C2G, CHERP, DDX6, CCL23, CNTN5, GRM5, IGFBP4, EIF3B, EHD1, SIX2, ENO3, OR7E24, MUC7,
OPCML

Decreased expression (191):
KCNIP2, COX5A, POM121, C21orf91, AQP7, S1PR1, UNC45A, MAP1LC3C, IBA57, LEP, TUSC2, PMS2P3, PHF7, PMS2P5, THTPA, WIPI1, PIGZ, SEMA3B, ME2, MYBPC3, SPON1, LIPE, DSC2, DNAH3, TRIM66,
DDX11, SASH3, IER3IP1, ZMAT3, CHMP1B, ZNF430, RPS6KA3, RAB32, CRYZL1, RAB9A, MORN1, ZNF337, HTR3A, MPPE1, CAMLG, THEM6, RNF14, GLP1R, MGAT3, GLI1, SGPL1, BHLHE41, IFNAR2, LARGE1, BATF3,
PRKCG, PEAK1, CTTN, HRH2, IL21R, NPR1, HDHD3, CHP1, SOS1, SASH1, SLC37A1, IDH3A, RFX2, MFAP5, SLC6A11, VWA8, SLC1A3, ARHGAP15, ATP10A, EXD3, ZNF277, DMAC2L, EHD4, AKAP4, KIF3A,
CDH22, NOP14-AS1, FOXJ1, RAP1B, PUDP, ZC2HC1A, TP53TG5, ZBTB25, IRF4, SPEF1, CIDEC, HDAC4, SLC19A3, PTPRS, OSBPL9, WNT8B, IGF2-AS, RPL36, EPN1, CMAHP, BTN2A3P, CCDC69, UTRN, SEPTIN8, CYP11B2,
WDR48, MEGF8, BORA, ENTPD6, FER, NDRG4, PLP1, DAG1, SORBS1, ENDOG, PRNP, ESPN, OSGIN1, OR51E2, SEMA3G, SLC41A3, PTGER3, FKTN, PLCH2, CD70, CAPN5, PALMD, PLPP1, ZNF205, PARD6A,
FOXO1, ZNF224, ZNF493, ADCYAP1R1, GDPD3, PEPD, CYTH3, BPNT2, BBC3, NR6A1, ABCG4, PADI3, TPPP, CNPY4, CTNND2, ZNF629, SNCAIP, ZNF443, KLK14, STX11, LILRB3, PPM1A, RFXAP, TTPAL, R3HCC1,
TCF15, FADS3, RPS27L, CGB3, SERPINB13, HIGD1A, FUT3, CRYBG3, PTGER4, TXNL4A, MEF2A, RCN2, P2RX3, CARMIL1, AKAP3, B3GNT3, MTF2, VPS13D, TSPAN31, NPIPB3, LILRB4, DSTN, PLD1, TRAK1, MOSPD3,
TSPAN6, WARS2, PPT2, RBBP8, TSLIG2, ZNF706, TGM5, FRMD4B, NTM, RPP38, HABP4, MIPEP, EPHA4, HS1BP3, MATN2, EBI3

Gene set: BRD-K13852343
